Experiment: VAX2 KO MOUSE GSE19626 CREEDSID GENE 2371 UP
Species: Mus musculus (genes given as human orthologs)
Database: ChEA3 benchmark signatures
Content: genes that go up after a single transcription factor is knocked out, knocked down or overexpressed (GEO study)

Genes (226):
SUSD2 DLC1 SCUBE2 JAG1 MPP2 HOXC5 GYPC VAX2 CIDEC MAT1A DNPH1 RIPPLY3 GPSM3 NPFFR2 NEAT1 KCNK4 NINJ2 PTPN20 GCKR RND2 HTR2B VASP UPK1A CTNND1 SSTR2
HSPB3 NLRP5 ATXN7L1 CPA5 GLYCAM1 TTC36 PRPH FAM167B NEUROD6 BST1 UFSP1 TAF7 IKZF1 PCP4L1 ATP6V1B1 GGNBP1 CCKAR OPN1MW KLK8 PRR15 ESRRB ITGAM GPR35 HYPK PSCA
NXPH1 FAM227B C3 TEX15 SLC25A42 ACTL6B CPN2 KIFC2 TREM1 ACKR5 PPARD DLX1 FETUB NRBP2 GALC LCE3A SLC8A3 GLRA4 CFI MCF2 PPP4R3A RICTOR MPST FOXQ1 ASNS
KAZN MEIG1 ASPRV1 PKIB UBE2C TLE2 C4B CRYM SLC30A2 DKK1 P3H3 DLK1 UBE2L6 TAC1 PRSS22 GAS7 CALCA CIDEA CHRNB2 LMO2 DLX6 FABP4 REC8 NKX3-1 FBLN7
CSF3R ABHD3 TNFAIP3 TNFRSF25 IGFBP1 NUDT6 PPBP OTOR CIB1 PRKACA CFD FOXJ1 CST9 FAM193B MIA FGB OASL TSPAN32 FIGLA NPTX2 SNHG11 LGALS4 XYLT2 GLTP POFUT3
CYP26A1 AMY1A RNF207 KCNC4 AGRN EPS8L1 KCND1 CH25H EDN2 EDEM2 COL7A1 RGL2 CNBD2 LPAR4 NLGN2 ADIPOQ ADAM1A TM6SF2 SH3BP1 ADRB1 CRISP1 RPRD2 HOXB7 CLDN14 LY6G6C
HP BBC3 LAMA3 ABHD14B SLC12A4 ROR1 TLE1 METAP1D RHBDF1 WFDC2 MOXD1 MEG3 SDC4 ACP5 SYN3 MOS FUT9 BUB1 ARR3 RPRM LCN2 KIF4A TMEM260 SPNS2 P2RY4
ALOX15 LENG8 PLAC8 DOCK8 KRT7 STARD6 TRIM3 ALPK2 LTF RTKN2 MMP11 TIE1 PON3 CYP2E1 MUC15 TRIB2 PCDHB5 RGS20 KIF18A DENND2D HDC RAD9B SMG6 BTC STK35
FGD2 RPL17 PRPH2 MS4A10 NRGN PRADC1 TFAP2D MAGI1 IRF7 AHRR TMEM87A MND1 VAMP2 TMC4 FBLN2 LPAR3 DOK5 ANXA9 COL11A2 TH PISD CD177 FASTK BCL2L15 MYB
MAD1L1
